# LJP005 HCC515 24H-pelitinib-3.33

Organism: Homo sapiens
Source: Enrichr library LINCS L1000 Chem Pert
Set type: genes differentially expressed after treatment with a drug or compound
Resource: https://clue.io/

Up-regulated or higher (81):
- HMOX1 (heme oxygenase 1)
- CFB (complement factor B)
- HTATIP2 (HIV-1 Tat interactive protein 2)
- TOX (thymocyte selection associated high mobility group box)
- MUC1 (mucin 1, cell surface associated)
- MAGED2 (MAGE family member D2)
- C3 (complement C3)
- MAN1A1 (mannosidase alpha class 1A member 1)
- GAA (alpha glucosidase)
- SHMT2 (serine hydroxymethyltransferase 2)
- KRT17 (keratin 17)
- NIBAN1 (niban apoptosis regulator 1)
- CBS (cystathionine beta-synthase)
- NARS1 (asparaginyl-tRNA synthetase 1)
- PCK2 (phosphoenolpyruvate carboxykinase 2, mitochondrial)
- MAP1LC3B (microtubule associated protein 1 light chain 3 beta)
- PLPP2 (phospholipid phosphatase 2)
- TRD (T cell receptor delta locus)
- CRIP2 (cysteine rich protein 2)
- EFHD1 (EF-hand domain family member D1)
- PLD3 (phospholipase D family member 3)
- PSAT1 (phosphoserine aminotransferase 1)
- PLAGL1 (PLAG1 like zinc finger 1)
- MCOLN1 (mucolipin TRP cation channel 1)
- SNHG32 (small nucleolar RNA host gene 32)
- LAMP2 (lysosome associated membrane protein 2)
- FAM171A1 (family with sequence similarity 171 member A1)
- PROM1 (prominin 1)
- YARS1 (tyrosyl-tRNA synthetase 1)
- ASS1 (argininosuccinate synthase 1)
- CLDN10 (claudin 10)
- TRPS1 (transcriptional repressor GATA binding 1)
- SGCB (sarcoglycan beta)
- ATF4 (activating transcription factor 4)
- SLC67A1 (solute carrier family 67 member 1)
- STC2 (stanniocalcin 2)
- VTCN1 (V-set domain containing T cell activation inhibitor 1)
- CLU (clusterin)
- SLC38A1 (solute carrier family 38 member 1)
- NTS (neurotensin)
- CCNB1IP1 (cyclin B1 interacting protein 1)
- NHERF1 (NHERF family PDZ scaffold protein 1)
- CAPN1 (calpain 1)
- DEPTOR (DEP domain containing MTOR interacting protein)
- PBLD (phenazine biosynthesis like protein domain containing)
- SERPINA1 (serpin family A member 1)
- FTH1 (ferritin heavy chain 1)
- RBP1 (retinol binding protein 1)
- NPR3 (natriuretic peptide receptor 3)
- PYCR1 (pyrroline-5-carboxylate reductase 1)
- ASNS (asparagine synthetase (glutamine-hydrolyzing))
- SLPI (secretory leukocyte peptidase inhibitor)
- SLC7A11 (solute carrier family 7 member 11)
- DDIT3 (DNA damage inducible transcript 3)
- LRRC8D (leucine rich repeat containing 8 VRAC subunit D)
- ANO10 (anoctamin 10)
- SLC3A2 (solute carrier family 3 member 2)
- CD24 (CD24 molecule)
- SEZ6L2 (seizure related 6 homolog like 2)
- UGDH (UDP-glucose 6-dehydrogenase)
- TRIB3 (tribbles pseudokinase 3)
- DNAJC12 (DnaJ heat shock protein family (Hsp40) member C12)
- RABAC1 (Rab acceptor 1)
- CDKN1C (cyclin dependent kinase inhibitor 1C)
- TSC22D3 (TSC22 domain family member 3)
- CRYAB (crystallin alpha B)
- NQO1 (NAD(P)H quinone dehydrogenase 1)
- CHAC1 (ChaC glutathione specific gamma-glutamylcyclotransferase 1)
- CX3CR1 (C-X3-C motif chemokine receptor 1)
- CCN3 (cellular communication network factor 3)
- TSPAN4 (tetraspanin 4)
- NUPR1 (nuclear protein 1, transcriptional regulator)
- GPNMB (glycoprotein nmb)
- PLCB1 (phospholipase C beta 1)
- FOXC1 (forkhead box C1)
- H2AC6 (H2A clustered histone 6)
- NEU1 (neuraminidase 1)
- PDZK1 (PDZ domain containing 1)
- GOT1 (glutamic-oxaloacetic transaminase 1)
- AARS1 (alanyl-tRNA synthetase 1)
- DAZAP2 (DAZ associated protein 2)

Down-regulated or lower (100):
ADGRF5 ADORA2B ALDH1A3 ANP32E ARL4C BARD1 BAZ1A BRCA1 CAST CCL2 CCN2 CCNB1 CCND1 CCND2 CD44 CDC25A CDC45 CDC6 CDK1 CDK2 CEACAM5 CEACAM6 CENPU COL4A1 COL4A2
CRYBG1 CSE1L DHFR DPY19L1 DPYSL2 DTL DUSP4 DUSP6 EFNB2 ENC1 ETV1 FABP5 FANCI FEN1 FILIP1L FOSL1 GINS1 GINS2 H2AX HBB HBEGF HOPX IFI16 IGF1R IGFBP2
IGFBP3 IL13RA2 IL33 JAG1 KCTD12 LIG1 LIPG LPL MCM10 MCM2 MCM3 MCM4 MCM5 MCM6 MCM7 MELK MMP12 MTHFD1 MYC NEDD9 NETO2 OLFM4 PCDH9 PLAT POLE2
PPARG PTPRZ1 RAD51AP1 RFC3 RRM1 RRM2 SLC26A2 SLC39A8 SLC5A3 SOX9 SPARCL1 SPRY2 SPRY4 SRGN SUV39H1 TFPI2 TGFBI TIAM1 TIMELESS TOP2A TRIP13 UGCG UNG ZFP36L1 ZWINT
